Organism: Homo sapiens
Source: Harmonizome dataset LINCS L1000 CMAP Chemical Perturbation Consensus Signatures
Set type: small molecule perturbation
Association: gene-small molecule associations by differential expression of gene following small molecule perturbation
Measurement: gene expression by L1000 assay

Increased expression (2):
HMOX1, HSPA1A

Gene list: thiostrepton
A heterodetic cyclic peptide, in which the cyclisation step involves a formal lactonisation between the carboxy group of a quinaldic acid-based residue and a secondary alcohol. An antibiotic that inhibits bacterial protein synthesis. Also acts as an antitumor agent. (Chemical Entities of Biological Interest Ontology, CHEBI_29693)
